# Mercury 23931 human GSE6907 sample 3533

Organism: Homo sapiens
Source: Enrichr library Drug Perturbations from GEO
Set type: genes differentially expressed after treatment with a drug or compound
Resource: http://www.ncbi.nlm.nih.gov/geo/

Up-regulated or higher (254):
ABLIM1, ACAA2, ACP1, ACTB, ADSL, AHCY, AIMP2, AK4, AKR1C1, AKR1C2, AKR1C3, ALB, ALDOA, ANXA2, APEX1, ASNS, ATP5F1A, ATP5F1B, AURKA, BHMT2, BIRC5, BTF3, CADM1, CALM2, CCN2,
CCNB2, CCT4, CCT7, CCT8, CDC123, CDC20, CDK1, CENPA, CKAP4, CKB, CKS1B, CKS2, CP, CTSH, CUTA, CXADR, CYC1, DDX1, DDX18, DDX21, DDX39B, DHRS2, DKC1, DLK1, EEF1A1,
EEF1B2, EIF2S2, EIF3D, EIF3E, EIF3F, EIF3G, EIF3H, EIF4A1, EIF4B, EML4, EMP2, ENO1, ENPP1, ETFB, FABP5, GAPDH, GARS1, GDI2, GGA1, GINS2, GLA, GLDC, GLUD1, GLUD2, GMNN,
GMPS, GSTO1, H2AZ1, H3-3B, H4C3, HAMP, HK2, HMGB1, HMGN2, HMOX1, HNRNPA2B1, HNRNPAB, HNRNPR, HPRT1, HSP90AB1, HSPD1, ID1, IER3, IFITM3, IGF2, IL1RN, IMPDH2, IPO5, ITGB3BP, JPT1,
KARS1, KRT18, LAPTM4B, LDHA, LSM3, LTA4H, MAPK6, MCCC2, MCM2, MCM5, METTL3, MGST2, MIF, MRTO4, MT1H, MT1X, MT2A, MTF2, MTHFD2, NDUFAB1, NDUFS2, NDUFS5, NDUFV2, NME1, NME1-NME2,
NOLC1, NOP53, NOP56, NUSAP1, ODC1, PCNA, PGAM1, PHB1, PHB2, PITPNB, PLIN2, PLK1, PMPCB, POLR1D, POP7, PPA1, PPAT, PPIA, PPIF, PPM1G, PRDX1, PRMT5, PRPF4, PSMA1, PSMA2,
PSMA3, PSMB2, PSMB3, PSMB5, PSMB7, PSMC2, PSMC3, PSMD11, PSMD12, PSMD14, PSME1, PSMG2, PTGES3, PTTG1, PWP1, RAB5IF, RAE1, RAN, RANBP1, RBMX, RBX1, RFC3, RFC4, RNASET2, RPL10A,
RPL11, RPL12, RPL13, RPL13A, RPL14, RPL15, RPL18AP3, RPL19, RPL21, RPL22, RPL28, RPL30, RPL32, RPL41, RPL5, RPL7A, RPLP2, RPP30, RPS10, RPS15, RPS17, RPS18, RPS19, RPS23, RPS24,
RPS3, RPS4X, RPS4Y1, RPS5, RRM1, RRM2, RUVBL2, SEM1, SERPINE1, SFPQ, SLC25A3, SLC25A5, SLC2A3, SLC6A8, SLC7A5, SNRPA, SNRPB, SNRPD2, SNRPD3, SPP1, SRSF1, SRSF2, SRSF7, STARD7, SUB1,
TALDO1, TARDBP, TGFBI, TGFBR3, TKT, TMEM147, TOMM20, TPI1, TPX2, TRA2B, TRAP1, TUBB, TUBB3, TUBB4B, TUFM, TXN, TXNL1, TXNRD1, TYMS, UBE2C, UBE2L3, UCK2, UQCR10, UQCRC1, XPO1,
XRCC5, YARS1, YWHAE, ZWINT

Down-regulated or lower (346):
SCD, HYOU1, CLU, UBB, H1-0, HLA-B, SERPINB6, CERS2, YWHAQ, CDK2AP1, CD59, SEPHS2, TMSB10, ANXA4, CD164, CFL1, REPIN1, TM7SF2, IARS1, MMD, PPIB, NR0B2, CLTC, C3, ATP1B3,
TRAM1, NHERF1, PRKAR1A, OAZ1, GALNT1, H3P6, CYCS, ERG28, RPL18, HSPA8, PDIA6, DAD1, SQLE, BNIP3L, GPX3, MAP1LC3B, COX8A, RPLP0, PCNP, TM9SF2, CARHSP1, ITM2B, ECH1, CDIPT, APOC3,
SSR4, PHYH, CRYAA, EPCAM, LSS, RPS11, GSN, NDUFA1, RAB6A, CFB, FXYD2, NR1H4, ITIH3, COX5B, ALDH2, VIL1, RPL8, SLCO4A1, NPC2, RPL36A, ERLIN1, CSTB, SDF2L1, TMBIM1, IDH1,
GNG5, S100P, CORO1C, FBXO2, SLC38A2, UBE2D3, IDI1, C2, ETF1, ELOVL5, CAT, SERPINA1, CST3, RPS7, TFR2, ACOT2, SEPTIN7, PEBP1, DUSP9, FGFR4, TPT1, SNHG32, QPRT, TNS3, CD63,
TSC22D1, TOMM7, PRMT1, VTN, HLA-C, PAH, HEBP1, PGC, RBCK1, SERPINF1, NUDT4, CYB5A, S100A6, LAMP1, TSPAN6, DDOST, H2AC18, RBP4, KLHDC2, CYP3A7, IL17RB, JUND, C4BPB, EFNA1, HMGCR,
RHOB, NFE2L2, PRPSAP1, APOA2, TM4SF5, DNAJB9, CNBP, SEL1L, ATP6V0E1, AARS1, FDPS, PTP4A2, PSME2, RPL37, PGRMC1, MGAT2, TMBIM6, PPP4C, HLF, ACTA2, PDHB, CTSB, HSD17B12, C4A, RPS25,
FABP1, AMBP, SLC35B1, SARAF, ATP6V1G1, PSAP, CTSA, ATP5MF, A2M, APOE, TSPAN3, GSTT1, ATP1A1, ATP1B1, RPS27L, SERPINC1, SLC5A3, AKR1B1, SLC16A3, RPL7, CLIC1, NEDD8, CANX, COPB1, TF,
H2AC6, P4HB, SERPINB1, NUTF2, EPAS1, FCGRT, FDFT1, DSP, APOB, RPL34, AKR1B10, CIB1, RELN, GGH, SAA4, HLA-A, SERPINA3, PSMB4, EBP, CHPT1, DCXR, TMEM59, GPX2, RARRES2, AZGP1,
RPS27, TACC1, HNMT, UQCRQ, DCTN2, C4BPA, TMED9, IL32, SDCBP, VAMP3, GLUL, NGRN, RPL17, RAB1A, GHITM, SPINK1, COMT, FGG, DHCR7, LIPA, AFP, F2, RPS9, ARF4, NACA,
ASGR2, RAD23B, MSMO1, F10, DPP4, PPP2CB, TTR, GPC3, SSR1, SKP1, MORF4L1, ACLY, ERGIC3, SERINC3, TIMP3, DAZAP2, PDIA3, DIO1, LGALS3BP, RPN2, SELENOT, ABHD14A, MANF, EPHX1, HLA-G,
MSRB1, ATP5MJ, DSTN, COX6A1, CDO1, GGCX, MRPL49, RPL37A, APOH, TFPI, RAB17, SCAND1, ATP5PO, ALDH18A1, LGALS2, XBP1, PRR13, RPS12, MYL12B, MPC1, PTPRK, LITAF, LAPTM4A, FTH1, SULT1A4,
NR2F6, TAF10, CD46, UCHL3, TRIB3, SERPINA5, RPL29, RPS8, VAPA, DCAF11, TST, CYB5R3, NEU1, HIF1A, GABARAP, COXFA4, AHSG, GC, ABCB1, PDIA4, NDUFB1, AGT, LAP3, GSTA1, CPNE1,
ADH6, CYP27A1, EEF2, MYL6, SRP14, F5, MAN1A1, NUCKS1, PABPC3, SC5D, EIF3A, NFKBIA, FGB, CYP1A1, TMED10, UGP2, SNRPN, RPS27A, SERPINA6, PARK7, GPER1, ELP1, ATF4, CIDEB, HADHB,
VAMP8, APOA1, PABPC1, TSG101, EIF1, WARS1, ERP29, DAG1, DHCR24, RHOA, GPX1, FGA, ETNPPL, ABCC6, SEPTIN2, CD99, JTB, HYAL1, HSD17B2, TMED2, SERPIND1

Study: GSE6907
